Organism: Homo sapiens
Source: Harmonizome dataset CMAP Signatures of Differentially Expressed Genes for Small Molecules
Set type: small molecule perturbation
Association: gene-small molecule associations by differential expression of gene following small molecule perturbation
Measurement: gene expression by microarray

Increased expression (100):
- ADAM8 (ADAM metallopeptidase domain 8)
- ADCY1 (adenylate cyclase 1)
- ADGRA2 (adhesion G protein-coupled receptor A2)
- AGO4 (argonaute RISC component 4)
- AJAP1 (adherens junctions associated protein 1)
- ARHGEF38 (Rho guanine nucleotide exchange factor 38)
- BBOX1 (gamma-butyrobetaine hydroxylase 1)
- CAPZB (capping actin protein of muscle Z-line subunit beta)
- CATSPERB (catsper channel auxiliary subunit beta)
- CBFA2T2 (CBFA2/RUNX1 partner transcriptional co-repressor 2)
- CCDC30 (coiled-coil domain containing 30)
- CD40LG (CD40 ligand)
- CD5 (CD5 molecule)
- CD72 (CD72 molecule)
- CEACAM3 (CEA cell adhesion molecule 3)
- CEP250 (centrosomal protein 250)
- CLEC5A (C-type lectin domain containing 5A)
- COL1A1 (collagen type I alpha 1 chain)
- CPB1 (carboxypeptidase B1)
- CPQ (carboxypeptidase Q)
- CYP2C9 (cytochrome P450 family 2 subfamily C member 9)
- DICER1 (dicer 1, ribonuclease III)
- DISC1 (DISC1 scaffold protein)
- DOCK9 (dedicator of cytokinesis 9)
- DTNB (dystrobrevin beta)
- EDDM3A (epididymal protein 3A)
- EFHC2 (EF-hand domain containing 2)
- ERAP1 (endoplasmic reticulum aminopeptidase 1)
- EXD3 (exonuclease 3'-5' domain containing 3)
- GABARAPL1 (GABA type A receptor associated protein like 1)
- GABRA2 (gamma-aminobutyric acid type A receptor subunit alpha2)
- GADD45G (growth arrest and DNA damage inducible gamma)
- GIMAP6 (GTPase, IMAP family member 6)
- GPR52 (G protein-coupled receptor 52)
- GRM8 (glutamate metabotropic receptor 8)
- H2BC15 (H2B clustered histone 15)
- H4C7 (H4 clustered histone 7)
- HIF3A (hypoxia inducible factor 3 subunit alpha)
- HLA-DOA (major histocompatibility complex, class II, DO alpha)
- HOXA7 (homeobox A7)
- HOXB9 (homeobox B9)
- IGF2-AS (IGF2 antisense RNA)
- IL17RA (interleukin 17 receptor A)
- IL1RAP (interleukin 1 receptor accessory protein)
- KCNJ9 (potassium inwardly rectifying channel subfamily J member 9)
- KLF12 (KLF transcription factor 12)
- KPNA5 (karyopherin subunit alpha 5)
- L3MBTL1 (L3MBTL histone methyl-lysine binding protein 1)
- LRP12 (LDL receptor related protein 12)
- LY9 (lymphocyte antigen 9)
- MAGI2 (membrane associated guanylate kinase, WW and PDZ domain containing 2)
- MALL (mal, T cell differentiation protein like)
- MATN3 (matrilin 3)
- MOBP (myelin associated oligodendrocyte basic protein)
- MUC5B (mucin 5B, oligomeric mucus/gel-forming)
- NFX1 (nuclear transcription factor, X-box binding 1)
- NHLH2 (nescient helix-loop-helix 2)
- NOL10 (nucleolar protein 10)
- NOVA2 (NOVA alternative splicing regulator 2)
- NPR1 (natriuretic peptide receptor 1)
- NTN3 (netrin 3)
- PADI3 (peptidyl arginine deiminase 3)
- PCDHGA8 (protocadherin gamma subfamily A, 8)
- PDPN (podoplanin)
- PEAK1 (pseudopodium enriched atypical kinase 1)
- PLCD1 (phospholipase C delta 1)
- PLXNB3 (plexin B3)
- PPARA (peroxisome proliferator activated receptor alpha)
- PPEF1 (protein phosphatase with EF-hand domain 1)
- PRM2 (protamine 2)
- PROZ (protein Z, vitamin K dependent plasma glycoprotein)
- PSG7 (pregnancy specific beta-1-glycoprotein 7)
- PTGER3 (prostaglandin E receptor 3)
- PTPRO (protein tyrosine phosphatase receptor type O)
- RAP2A (RAP2A, member of RAS oncogene family)
- RAPGEF5 (Rap guanine nucleotide exchange factor 5)
- RGS7 (regulator of G protein signaling 7)
- RND1 (Rho family GTPase 1)
- SGCE (sarcoglycan epsilon)
- SIGLEC6 (sialic acid binding Ig like lectin 6)
- SKAP1 (src kinase associated phosphoprotein 1)
- SLC12A4 (solute carrier family 12 member 4)
- SLC22A7 (solute carrier family 22 member 7)
- SLC24A2 (solute carrier family 24 member 2)
- SLC30A3 (solute carrier family 30 member 3)
- SLC66A3 (solute carrier family 66 member 3)
- SRCAP (Snf2 related CREBBP activator protein)
- TAF7L (TATA-box binding protein associated factor 7 like)
- TAL1 (TAL bHLH transcription factor 1, erythroid differentiation factor)
- TCF4 (transcription factor 4)
- TEX15 (testis expressed 15, meiosis and synapsis associated)
- TNFRSF11B (TNF receptor superfamily member 11b)
- TNFRSF17 (TNF receptor superfamily member 17)
- TPSG1 (tryptase gamma 1)
- TSPAN2 (tetraspanin 2)
- UBE3A (ubiquitin protein ligase E3A)
- UBXN1 (UBX domain protein 1)
- UGT2B15 (UDP glucuronosyltransferase family 2 member B15)
- VTCN1 (V-set domain containing T cell activation inhibitor 1)
- ZFTRAF1 (zinc finger TRAF-type and ring finger containing 1)

Decreased expression (97):
- ACAD10 (acyl-CoA dehydrogenase family member 10)
- ACADSB (acyl-CoA dehydrogenase short/branched chain)
- ACIN1 (apoptotic chromatin condensation inducer 1)
- ANKFY1 (ankyrin repeat and FYVE domain containing 1)
- APBB3 (amyloid beta precursor protein binding family B member 3)
- ARRB1 (arrestin beta 1)
- BAHCC1 (BAH domain and coiled-coil containing 1)
- BCL11B (BCL11 transcription factor B)
- BPGM (bisphosphoglycerate mutase)
- CASP3 (caspase 3)
- CFAP44 (cilia and flagella associated protein 44)
- CLCN2 (chloride voltage-gated channel 2)
- CLDN1 (claudin 1)
- CLSPN (claspin)
- CTC1 (CST telomere replication complex component 1)
- DDIT3 (DNA damage inducible transcript 3)
- DEAF1 (DEAF1 transcription factor)
- DNAJC12 (DnaJ heat shock protein family (Hsp40) member C12)
- DSPP (dentin sialophosphoprotein)
- ENTPD5 (ectonucleoside triphosphate diphosphohydrolase 5)
- ERMAP (erythroblast membrane associated protein (Scianna blood group))
- ESRP2 (epithelial splicing regulatory protein 2)
- FAABTP (fatty acid amide binding transmembrane protein)
- GALNT14 (polypeptide N-acetylgalactosaminyltransferase 14)
- GJA1 (gap junction protein alpha 1)
- GTF2A1 (general transcription factor IIA subunit 1)
- GUCY1B2 (guanylate cyclase 1 soluble subunit beta 2 (pseudogene))
- H2AC14 (H2A clustered histone 14)
- H2BC4 (H2B clustered histone 4)
- HERC6 (HECT and RLD domain containing E3 ubiquitin protein ligase family member 6)
- IFI27 (interferon alpha inducible protein 27)
- IFITM1 (interferon induced transmembrane protein 1)
- IFT54 (intraflagellar transport 54)
- IL15RA (interleukin 15 receptor subunit alpha)
- KLF3 (KLF transcription factor 3)
- KYAT1 (kynurenine aminotransferase 1)
- LMBR1L (limb development membrane protein 1 like)
- LRRC20 (leucine rich repeat containing 20)
- LSM14B (LSM family member 14B)
- LTBP3 (latent transforming growth factor beta binding protein 3)
- MANBA (mannosidase beta)
- MAP9 (microtubule associated protein 9)
- MCRS1 (microspherule protein 1)
- MDM4 (MDM4 regulator of p53)
- MRM1 (mitochondrial rRNA methyltransferase 1)
- MTERF1 (mitochondrial transcription termination factor 1)
- MTNAP1 (mitochondrial nucleoid associated protein 1)
- MYL5 (myosin light chain 5)
- OCEL1 (occludin/ELL domain containing 1)
- ODF2 (outer dense fiber of sperm tails 2)
- OLFML2A (olfactomedin like 2A)
- OXR1 (oxidation resistance 1)
- PACS1 (phosphofurin acidic cluster sorting protein 1)
- PCBP4 (poly(rC) binding protein 4)
- PCOTH (prostate and testis expressed opposite C1QTNF9B and MIPEP)
- PDSS2 (decaprenyl diphosphate synthase subunit 2)
- PELI1 (pellino E3 ubiquitin protein ligase 1)
- PKN1 (protein kinase N1)
- PLA2G10 (phospholipase A2 group X)
- PLXNA3 (plexin A3)
- PNKP (polynucleotide kinase 3'-phosphatase)
- POM121 (POM121 transmembrane nucleoporin)
- PPOX (protoporphyrinogen oxidase)
- PRRG4 (proline rich and Gla domain 4)
- PTK6 (protein tyrosine kinase 6)
- PTPN9 (protein tyrosine phosphatase non-receptor type 9)
- RANGRF (RAN guanine nucleotide release factor)
- RCAN3 (regulator of calcineurin 3)
- RFTN1 (raftlin, lipid raft linker 1)
- RIBC2 (RIB43A domain with coiled-coils 2)
- S100A2 (S100 calcium binding protein A2)
- SLC12A5 (solute carrier family 12 member 5)
- SLC16A10 (solute carrier family 16 member 10)
- SLC27A5 (solute carrier family 27 member 5)
- SPINK5 (serine peptidase inhibitor Kazal type 5)
- STAG3 (STAG3 cohesin complex component)
- SUPT3H (SPT3 homolog, SAGA and STAGA complex component)
- TBC1D17 (TBC1 domain family member 17)
- TICAM1 (TIR domain containing adaptor molecule 1)
- TIMM50 (translocase of inner mitochondrial membrane 50)
- TINF2 (TERF1 interacting nuclear factor 2)
- TNFRSF11A (TNF receptor superfamily member 11a)
- TRAF2 (TNF receptor associated factor 2)
- TRAIP (TRAF interacting protein)
- TRAPPC2 (trafficking protein particle complex subunit 2)
- TREM1 (triggering receptor expressed on myeloid cells 1)
- TRMU (tRNA mitochondrial 2-thiouridylase)
- UBXN8 (UBX domain protein 8)
- USP18 (ubiquitin specific peptidase 18)
- VPS28 (VPS28 subunit of ESCRT-I)
- XYLT2 (xylosyltransferase 2)
- ZNF226 (zinc finger protein 226)
- ZNF586 (zinc finger protein 586)
- ZNF74 (zinc finger protein 74)
- ZNF747 (zinc finger protein 747)
- ZNHIT2 (zinc finger HIT-type containing 2)
- ZSCAN26 (zinc finger and SCAN domain containing 26)

Gene list: terguride-5694
